HNF4A
Homo sapiens, Harmonizome dataset LINCS L1000 CMAP CRISPR Knockout Consensus Signatures

hepatocyte nuclear factor 4, alpha. The protein encoded by this gene is a nuclear transcription factor which binds DNA as a homodimer. The encoded protein controls the expression of several genes, including hepatocyte nuclear factor 1 alpha, a transcription factor which regulates the expression of several hepatic genes. This gene may play a role in development of the liver, kidney, and intestines. Mutations in this gene have been associated with monogenic autosomal dominant non-insulin-dependent diabetes mellitus type I. Alternative splicing of this gene results in multiple transcript variants encoding several different isoforms. [provided by RefSeq, Apr 2012] (NCBI Entrez Gene Database, 3172)

Link: https://ncbi.nlm.nih.gov/gene/3172
Set type: gene perturbation
Association: gene-gene associations by differential expression of gene A following perturbation of gene B
Measurement: gene expression by L1000 assay

Increased expression (250):
SCGB2A2, CYP1B1, ARHGAP29, CXCL5, HSPA1A, GAS1, SCGB1D2, CXCL12, TOB1, CXCL8, CCN2, G0S2, IKZF1, CXCL1, ADIRF, KRT23, HOXC6, TSPYL5, MT1X, MFAP5, PLAAT3, CLEC11A, SRPX, AKAP12, RARRES1,
BLNK, WDR7, CYFIP2, ASS1, PCDH9, SCAND1, TXLNA, METRN, SYBU, THBS2, CYBA, APOD, RTN1, HERPUD1, INSR, CYB5R2, NID2, PROM1, CAV2, TFPI2, VAMP1, ALCAM, DNAJC6, MX1, GPM6B,
IGFBP2, SLC38A1, MAT2A, ESR1, LY75, ASAP2, TPD52L1, AZGP1, AEBP1, ADD3, SMAD2, COL14A1, ZBED2, BTG1, BBX, UGCG, ELOVL2, ANXA1, TCN1, CA12, SCGB2A1, PIP, PRRG1, RCAN1, SERPINB9,
MEX3C, ABAT, ZNF423, CHRDL1, VPS4B, KRT7, NT5E, POU2AF1, TAC1, CRABP2, ARMCX2, DCLK1, BHLHE41, TTC39A, F2RL1, MATN2, MXRA5, SSBP2, SERPINA3, CALB1, TFF1, UCHL1, COL16A1, CXCL6, IFI27,
GRB14, SFRP4, ISG20, GPR137B, UCP2, MLF1, CDH1, TPPP3, COX7A1, CHD1, GREM1, MNAT1, ZNF165, COBL, BIRC3, PDCD4, BEX1, COL15A1, BRD2, HSPA2, LACTB2, S100P, WDTC1, NDUFB8, CPT1A,
FIS1, MYB, MT1H, CCL20, MZB1, FA2H, SYNE3, CFD, C14orf132, RECK, BEX4, DNAJB9, SERPINA5, FOXD1, MUC16, MMP9, MBL2, WWOX, EGR1, CD200, SAMD4A, NAT1, ARHGEF40, CP, CLEC3B,
ASRGL1, RFX5, SFRP1, FUT8, PTP4A2, SGCE, HSPB1, CDKN1A, PBX1, ALDH1A3, TAP1, ACKR3, HOMER1, PHF20, GOLGA8H, ACAA1, CRYBG3, MEOX2, CLU, TBCA, PDGFRL, KRT14, PTGER4, LAMC2, DCN,
IL1B, ANK2, RAB29, RPS27L, SLC31A2, PSMB8, MACIR, ME1, NAP1L3, PDLIM4, PIK3R1, THBS4, EHD3, GULP1, DHRS2, CALCA, CLDN1, BBLN, SYT1, CLIC5, OPN3, AKR1B1, ZBTB35, H2BC12, XIC,
CCND3, ADGRG6, MT1F, YPEL5, MT1G, FBLN2, GPX4, CFAP20, KLHL24, GRAMD2B, FABP5, AKR1C2, LRRFIP1, SLC30A1, IRAK3, CTBP2, RFK, FBXO2, PLSCR4, MAGED2, SRPK2, PTGES, LRCH4, AMIGO2, CELF2,
NFIB, SGPL1, KLC1, JMJD1C, KRT19, LMCD1, DEGS1, DDB2, LHFPL6, INPP4B, SCAF4, CFB, GRAMD1C, CRY1, MMP10, DPYSL2, HTATIP2, OPTN, PTGDS, PIN1, PAX5, AHCY, VPREB1, IL6R, TUBB2A

Decreased expression (249):
DNAJA3, SFTPA2, FGFR3, HOPX, TGFB1, CDC20, TMEM158, HEY1, NUSAP1, SLC6A8, COPS7A, SFTPB, MBOAT7, NRGN, CEACAM6, EIF2AK2, GSPT1, PLBD1, ACTB, SFTPD, DMBT1, PRC1, LMO3, HMGB2, RNPS1,
SRC, SFTPC, AQP3, CHKB, TCTA, P3H2, XPO7, ABCC4, RNASE1, BEX3, SPINK5, NPR3, CPA3, SLN, FOXF1, SLC47A1, POSTN, PGC, CASP1, MEX3D, S100A8, TCF21, FABP7, RANBP1, FOXF2,
RHOBTB3, TLR4, GPC3, G6PD, FOLR1, NDNF, SIRT3, TPM4, ENC1, RSL1D1, TMPRSS2, FOXM1, RAD23B, QSOX1, KRT18, TUG1, HBD, S100A9, HNMT, NLRP2, IMPA2, ITGAE, COL4A5, TARP, ODC1,
GGT1, FZD5, C1QA, MALL, WFDC1, SLC16A1, GGA1, CLCN3, GSTT1, SPRR1B, ACSL5, TMEM14B, SLCO2A1, NPTX1, IL2RB, LMNB1, MPP1, GDE1, EPAS1, LGALS2, PGD, MAPK1, SERPINA1, NELFCD, CA9,
XCL1, CLIC3, CHRM3, NKX2-1, S100A2, ANOS1, DENND2B, LAPTM4B, ZDHHC6, MTCL1, NR2F1, ZDHHC4, MAPK1IP1L, TTLL12, KCNN4, UNC13B, CD34, AHSP, PDGFC, CLTC, COL1A2, TSPAN4, ENO2, KIF20A, RUSF1,
JCHAIN, ACP3, CPVL, EMID1, TSPAN6, MICAL2, CLEC7A, CASP10, SPRR3, PRF1, EXPH5, CNTN1, ADAT1, CD177, PPP1R11, FAM13A, ALG8, LOXL2, PSMA1, GANAB, SPRR2B, ATP6V0C, IFITM3, GNLY, ARSL,
NES, MOXD1, PDIA3, FOXA2, HPGD, PARVB, NBL1, KLHDC3, CD74, CXCL14, BMP4, HACD1, NUCB1, RPS5, SUMO1, MAP7, LTA4H, KDM5D, EPHA4, TNNC1, PPP1R3C, DHRS11, METTL9, COL4A6, GASK1B,
RERE, JOSD1, PHC1, ADM, MGRN1, CLCA4, DAPK1, LAMP3, NOP10, ASCC2, GLS, ROGDI, PHB2, GUCY1A1, MYL1, POLR2A, PTK7, UXT, ID1, ZWINT, SCGB1A1, PKM, CASP8, CSK, CCKBR,
PLXNA2, DSC2, KLF1, DYNLL1, TPI1, C4BPA, UBB, CD59, NDFIP1, TPSAB1, SLC4A1, COL3A1, APLP2, PSRC1, PRDX6, GPM6A, LST1, CGA, ENG, XRCC6, RACGAP1, TTN, GJA1, HMBS, CHN1,
TEAD4, DIO2, LPAR6, SPARCL1, RNF187, CD36, SLC10A3, TEX261, ALOX5AP, OCA2, TAL1, H2AX, ABCC1, SELENBP1, LOX, SLC2A5, ARNT2, RBFOX2, MLST8, CACNA2D2, HGS, SEC14L1, NMU, ARL6IP1
